Experiment: SATB1 KO MOUSE GSE44107 CREEDSID GENE 1504 DOWN
Species: Mus musculus (genes given as human orthologs)
Database: ChEA3 benchmark signatures
Content: genes that go down after a single transcription factor is knocked out, knocked down or overexpressed (GEO study)

Genes (118):
- LILRA6 (leukocyte immunoglobulin like receptor A6)
- NR2F6 (nuclear receptor subfamily 2 group F member 6)
- S100A6 (S100 calcium binding protein A6)
- SCGB1A1 (secretoglobin family 1A member 1)
- OLFM4 (olfactomedin 4)
- PLBD1 (phospholipase B domain containing 1)
- TMEM50B (transmembrane protein 50B)
- MIR505 (microRNA 505)
- CD177 (CD177 molecule)
- CRIPTO (cripto, EGF-CFC family member)
- XDH (xanthine dehydrogenase)
- TSPAN8 (tetraspanin 8)
- PRG2 (proteoglycan 2, pro eosinophil major basic protein)
- ERMAP (erythroblast membrane associated protein (Scianna blood group))
- MMP9 (matrix metallopeptidase 9)
- NXPE2 (neurexophilin and PC-esterase domain family member 2)
- TSTD2 (thiosulfate sulfurtransferase like domain containing 2)
- ADAM21 (ADAM metallopeptidase domain 21)
- MYL10 (myosin light chain 10)
- GMCL2 (germ cell-less 2, spermatogenesis associated)
- IL36G (interleukin 36 gamma)
- PGLYRP1 (peptidoglycan recognition protein 1)
- SASH3 (SAM and SH3 domain containing 3)
- CEACAM1 (CEA cell adhesion molecule 1)
- PJVK (pejvakin)
- DNTT (DNA nucleotidylexotransferase)
- EIF1 (eukaryotic translation initiation factor 1)
- LILRB4 (leukocyte immunoglobulin like receptor B4)
- INHBA (inhibin subunit beta A)
- EPX (eosinophil peroxidase)
- AQP1 (aquaporin 1 (Colton blood group))
- KRT6B (keratin 6B)
- CD300LD (CD300 molecule like family member d)
- AHSP (alpha hemoglobin stabilizing protein)
- MC5R (melanocortin 5 receptor)
- ANXA1 (annexin A1)
- SNCA (synuclein alpha)
- FPR1 (formyl peptide receptor 1)
- TLR8 (toll like receptor 8)
- ARRB2 (arrestin beta 2)
- FN1 (fibronectin 1)
- SLC4A1 (solute carrier family 4 member 1 (Diego blood group))
- CTAG2 (cancer/testis antigen 2)
- TREML4 (triggering receptor expressed on myeloid cells like 4)
- DMTN (dematin actin binding protein)
- ST3GAL5 (ST3 beta-galactoside alpha-2,3-sialyltransferase 5)
- P2RY13 (purinergic receptor P2Y13)
- CIAO2B (cytosolic iron-sulfur assembly component 2B)
- CD300LF (CD300 molecule like family member f)
- CDR2 (cerebellar degeneration related protein 2)
- C5AR1 (complement C5a receptor 1)
- CYBB (cytochrome b-245 beta chain)
- ATP1A3 (ATPase Na+/K+ transporting subunit alpha 3)
- CRYBA2 (crystallin beta A2)
- CD36 (CD36 molecule (CD36 blood group))
- BTNL10P (butyrophilin like 10, pseudogene)
- LGALS1 (galectin 1)
- RHAG (Rh associated glycoprotein)
- MYL2 (myosin light chain 2)
- SPTA1 (spectrin alpha, erythrocytic 1)
- ALOX5 (arachidonate 5-lipoxygenase)
- PAQR3 (progestin and adipoQ receptor family member 3)
- CCR2 (C-C motif chemokine receptor 2)
- SCRG1 (stimulator of chondrogenesis 1)
- LRG1 (leucine rich alpha-2-glycoprotein 1)
- ABCB6 (ATP binding cassette subfamily B member 6 (LAN blood group))
- TSPO2 (translocator protein 2)
- TSTD3P (thiosulfate sulfurtransferase like domain containing 3, pseudogene)
- FPR2 (formyl peptide receptor 2)
- CAMP (cathelicidin antimicrobial peptide)
- KBTBD8 (kelch repeat and BTB domain containing 8)
- ANKRD22 (ankyrin repeat domain 22)
- CDKN3 (cyclin dependent kinase inhibitor 3)
- RHD (Rh blood group D antigen)
- TARM1 (T cell-interacting, activating receptor on myeloid cells 1)
- MCEMP1 (mast cell expressed membrane protein 1)
- SPTB (spectrin beta, erythrocytic)
- CTSH (cathepsin H)
- GDA (guanine deaminase)
- LY86 (lymphocyte antigen 86)
- PRG3 (proteoglycan 3, pro eosinophil major basic protein 2)
- CD180 (CD180 molecule)
- S100A9 (S100 calcium binding protein A9)
- ADAM19 (ADAM metallopeptidase domain 19)
- MMP8 (matrix metallopeptidase 8)
- MIR301B (microRNA 301b)
- DEGS1 (delta 4-desaturase, sphingolipid 1)
- ISG20 (interferon stimulated exonuclease gene 20)
- PLEK2 (pleckstrin 2)
- CTSE (cathepsin E)
- CLRN2 (clarin 2)
- TNFRSF12A (TNF receptor superfamily member 12A)
- KEL (Kell metallo-endopeptidase (Kell blood group))
- KLF1 (KLF transcription factor 1)
- FCER1G (Fc epsilon receptor Ig)
- GRAP2 (GRB2 related adaptor protein 2)
- TRGV2 (T cell receptor gamma variable 2)
- HEMGN (hemogen)
- LCN2 (lipocalin 2)
- ALAS2 (5'-aminolevulinate synthase 2)
- FCER1A (Fc epsilon receptor Ia)
- LILRB1 (leukocyte immunoglobulin like receptor B1)
- S100A8 (S100 calcium binding protein A8)
- CD52 (CD52 molecule)
- CXCR2 (C-X-C motif chemokine receptor 2)
- IL1B (interleukin 1 beta)
- PILRA (paired immunoglobin like type 2 receptor alpha)
- BLVRB (biliverdin reductase B)
- FAS (Fas cell surface death receptor)
- ITGAM (integrin subunit alpha M)
- LTF (lactotransferrin)
- SATB1 (SATB homeobox 1)
- NR1I3 (nuclear receptor subfamily 1 group I member 3)
- CYSLTR1 (cysteinyl leukotriene receptor 1)
- GYPA (glycophorin A (MNS blood group))
- ANXA2 (annexin A2)
- MSR1 (macrophage scavenger receptor 1)
- ADPGK (ADP dependent glucokinase)
